Gene set: PLEKHM1
Species: Homo sapiens
Database: Harmonizome dataset LINCS L1000 CMAP CRISPR Knockout Consensus Signatures
Description: pleckstrin homology domain containing, family M (with RUN domain) member 1. The protein encoded by this gene is essential for bone resorption, and may play a critical role in vesicular transport in the osteoclast. Mutations in this gene are associated with autosomal recessive osteopetrosis type 6 (OPTB6). Alternatively spliced transcript variants have been found for this gene. [provided by RefSeq, Sep 2009] (NCBI Entrez Gene Database, 9842)
Link: https://ncbi.nlm.nih.gov/gene/9842
Set type: gene perturbation
Association: gene-gene associations by differential expression of gene A following perturbation of gene B
Measurement: gene expression by L1000 assay

Increased expression (250):
CCL20, AKR1C2, CXCL8, KYNU, AKR1C1, AKR1C3, S100A9, CXCL2, S100A8, ATF3, CD9, CXCL1, GSTP1, CXCL3, SLPI, NQO1, BST2, LCN2, SLC2A3, HMOX1, LYPD1, SNCA, DEFB1, JUNB, IL1RN,
AKR1B10, ACKR3, CAB39, TSC22D1, PRSS21, JAG1, KLK10, SMAD3, CYBA, PDLIM4, TRIM16, HES1, CLDN10, MAFB, LMBRD1, TPM4, ADM, KLK6, GBP2, EDN1, TUBB6, DNAJB2, TMBIM1, LBH, KRT14,
STAT1, NVL, BAMBI, TSPO, PTGES, KRT17, INAVA, SCG5, TMEM59, CRYAB, AHNAK, LGALS3, CREG1, C1orf54, CSTB, GDPD5, HSPB1, DNAJB9, PNRC1, SLC7A11, CLTB, AOPEP, CD34, KLK11, LAMB3,
IER5, IL1R1, CEBPB, ZC3H12A, SERPINB2, FRMD4B, CITED2, PRG2, BCL2A1, TM4SF1, MLLT11, MAFF, REEP5, CXCL5, PYCARD, RIN2, EMP3, ELF1, CASP10, MAL, FTH1, HNRNPA0, EVI2A, DOK5, TFPI,
TNFAIP3, TPM2, H2AC6, CSRP3, PHF11, HSPA1A, SCAND1, NDN, DUSP5, CAV2, CHIC2, YPEL5, HEBP2, PPP1R15A, GUK1, MAF, NOTCH3, CHMP4A, CHI3L1, NSG1, ADGRE5, GULP1, CLIC1, SPP1, GPX3,
TUBA4A, FN1, IRF1, OSBPL1A, PTP4A3, LPAR6, JUP, MSLN, CDC42SE1, DEGS1, NR2F2, FAIM, ID3, IFI6, GABRE, TXN, MX2, ATP1B3, S100A11, SOCS2, PPP3R1, IL6, CTSZ, G0S2, CES1,
OPN3, PSMB8, EYA2, OAS1, GOLT1B, ARID5B, HLA-B, BIN1, SOWAHC, BTG1, NR0B1, CD99, FOSL2, BTG2, PERP, CCNF, ITM2C, BBLN, CEBPD, LIMCH1, NAB1, ANXA2, TACSTD2, GPX7, ABHD4,
PDGFA, RIPK4, HBP1, PMEPA1, SQOR, PLAUR, YBX3, DHRS3, CFB, APOA1, MYO1C, GADD45A, C21orf91, KLHL24, CAPN3, DMTF1, CLEC11A, EXT1, TNFAIP8, ADA, OPTN, COX7A1, ME1, SCARB2, BCAT1,
CAV1, MYOF, NPY, SELE, CCK, TCEAL9, NELL2, RPS27L, UCHL1, MXI1, RELB, DUSP2, BCL11A, NAMPT, NSDHL, MX1, SPART, IFITM3, RGL1, MATN2, EFNA1, GADD45B, CDKN1B, PDCD4, CSTA,
VNN1, ATP6V1H, CYP1B1, PITX3, MSRA, DYNC1I2, ANK3, ANXA1, KLK7, PPDPF, MYCN, BMP6, GRN, RGS4, HSPG2, TALDO1, MYO6, MAP2K5, BHLHE41, RBM47, IVNS1ABP, IFIT1, WNT5A, RCBTB2, UBE2L6

Decreased expression (249):
SMURF2, LRRC59, CBX1, P4HB, PRKCA, NARF, MAGEA3, SEC14L1, MTMR4, CDK5RAP3, CENPX, CANT1, RSAD1, NUP85, NOL11, PLEKHM1, CPA3, AKAP1, DHX40, OGFOD3, PYCR1, MXRA7, ANOS1, MYBL1, UTP18,
PRPSAP1, CADM1, MLPH, NETO2, SLC38A10, JPT1, MICAL2, DUS1L, AMZ2, KPNA2, TFF3, CCDC47, TBCD, FTSJ3, ZNF652, SOX11, STK10, BIRC5, LUC7L3, TLK2, EXOC7, FASN, MRPS7, VAV3, DNAJA3,
RFNG, TK1, DCXR, GALNT7, PSMC5, FCGBP, ST6GALNAC2, SLC37A4, SNX11, PRKAR1A, SUB1, AREG, TUBG1, TEX2, SCUBE2, CACNA2D2, XYLT1, RBM8A, SLC4A4, XIC, CERS6, WIPI1, CILP, TSPAN13, MKNK1,
MTCL1, SRSF1, TLCD3A, MRPL58, GGA3, TRIM37, MLEC, PLCH1, MT1E, ACLY, NME1, TTC39A, DENND2D, CXCL14, BEX1, GALNT10, MRPL12, SLC35B1, H3-3B, DHFR, C1QA, HYOU1, ELAPOR1, TOM1L1, LYZ,
ITPR3, HGS, DHRS11, FN3KRP, FEN1, SPON1, PHLDA1, EXPH5, NPLOC4, BRCA1, RRAS2, SMARCD2, ACOX1, DHRS2, COIL, PPARG, COTL1, SAP30BP, TFF1, SLC15A2, HS3ST1, SPOP, TIMELESS, MAP7, MCM3,
BPTF, CCL19, POLG2, MARCKS, PTGER4, ATP5PD, SOX9, LRIG1, EPN2, GINS2, DDX42, CEACAM5, TOX, ADH1B, MCM2, CYP2B6, MFAP2, FAAP100, JMJD6, TMSB15A, LSM5, ORC1, IL17RB, NSF, CYBC1,
SFTPA2, GPS1, FOXK2, CIRBP, WDR45B, PFAS, XPO7, VEZF1, CDC45, SP2, WBP2, RPL10, CPOX, PGCKA1, UBR7, PSMD12, MAPK9, SMC1A, MAST2, NHERF1, OXLD1, SDC1, CHGB, DDX11, CRYBG1,
MEN1, KIF18B, CSTF2T, TMEM158, NPIPB3, AQP1, GABBR1, PAFAH1B1, SFTPB, CSNK1D, CD44, CCNA2, TNNT1, SLF2, SFRP4, NDNF, CBR4, CCP110, ADAT1, TRIP13, PRKDC, CLCN3, CDC7, ZNF512B, PHB1,
NUP107, MCM5, SFTPD, DST, PSME3, FGF9, DPYSL3, SPR, TEAD4, ADORA2B, MAGEA12, REG3A, SLC27A5, EPCAM, PAK1, IVD, C1QB, XPO6, CDC42EP4, GPR171, LASP1, AGR2, SEMA6A, SAXO6, MED13,
ZBED4, CIAPIN1, ELP1, FRY, CASKIN2, SPAG9, FUCA1, OTUD3, ATP6V0E2, C1QTNF3, RNF125, TRMT11, DNMT1, CDS1, LTF, SFTPC, LLGL2, HGD, SMAGP, HELZ, SYBU, SERPINE2, MKS1, FDXR
